# LJP009 HCC515 24H-sunitinib-0.12

Organism: Homo sapiens
Source: Enrichr library LINCS L1000 Chem Pert
Set type: genes differentially expressed after treatment with a drug or compound
Resource: https://clue.io/

Up-regulated or higher (34):
- APOBEC3B (apolipoprotein B mRNA editing enzyme catalytic subunit 3B)
- AURKA (aurora kinase A)
- C6orf62 (chromosome 6 open reading frame 62)
- CDH1 (cadherin 1)
- COL1A2 (collagen type I alpha 2 chain)
- CREB1 (cAMP responsive element binding protein 1)
- DLC1 (DLC1 Rho GTPase activating protein)
- EGFR (epidermal growth factor receptor)
- EPCAM (epithelial cell adhesion molecule)
- FBN1 (fibrillin 1)
- FHOD3 (formin homology 2 domain containing 3)
- FOLR1 (folate receptor alpha)
- GABBR2 (gamma-aminobutyric acid type B receptor subunit 2)
- GDPD5 (glycerophosphodiester phosphodiesterase domain containing 5)
- INHBB (inhibin subunit beta B)
- ITGA6 (integrin subunit alpha 6)
- KIF14 (kinesin family member 14)
- KIF20A (kinesin family member 20A)
- KRT23 (keratin 23)
- LOXL2 (lysyl oxidase like 2)
- MYBL1 (MYB proto-oncogene like 1)
- NLRP2 (NLR family pyrin domain containing 2)
- PLK1 (polo like kinase 1)
- POSTN (periostin)
- PSRC1 (proline and serine rich coiled-coil 1)
- PTGS1 (prostaglandin-endoperoxide synthase 1)
- RAD23B (RAD23 nucleotide excision repair protein B)
- S100A2 (S100 calcium binding protein A2)
- SMNDC1 (survival motor neuron domain containing 1)
- TACSTD2 (tumor associated calcium signal transducer 2)
- TFAP2A (transcription factor AP-2 alpha)
- TFPI (tissue factor pathway inhibitor)
- TIMM17B (translocase of inner mitochondrial membrane 17B)
- TMT1A (thiol methyltransferase 1A)

Down-regulated or lower (41):
- RETREG1 (reticulophagy regulator 1)
- WFDC2 (WAP four-disulfide core domain 2)
- VCAN (versican)
- REG3A (regenerating family member 3 alpha)
- KCNE4 (potassium voltage-gated channel subfamily E regulatory subunit 4)
- SYT1 (synaptotagmin 1)
- DNAJC12 (DnaJ heat shock protein family (Hsp40) member C12)
- AKR1B10 (aldo-keto reductase family 1 member B10)
- PGGHG (protein-glucosylgalactosylhydroxylysine glucosidase)
- IGFBP2 (insulin like growth factor binding protein 2)
- TFAP2B (transcription factor AP-2 beta)
- NAMPT (nicotinamide phosphoribosyltransferase)
- EPHA3 (EPH receptor A3)
- AKAP12 (A-kinase anchoring protein 12)
- MINDY1 (MINDY lysine 48 deubiquitinase 1)
- GUSBP3 (GUSB pseudogene 3)
- TPD52L1 (TPD52 like 1)
- MTERF3 (mitochondrial transcription termination factor 3)
- DIXDC1 (DIX domain containing 1)
- CYP1B1 (cytochrome P450 family 1 subfamily B member 1)
- TFF3 (trefoil factor 3)
- REG1A (regenerating family member 1 alpha)
- PTGDS (prostaglandin D2 synthase)
- ZNF423 (zinc finger protein 423)
- ALDH1A1 (aldehyde dehydrogenase 1 family member A1)
- AQP1 (aquaporin 1 (Colton blood group))
- IL13RA1 (interleukin 13 receptor subunit alpha 1)
- ITM2C (integral membrane protein 2C)
- VLDLR (very low density lipoprotein receptor)
- FOXJ3 (forkhead box J3)
- LOC100272216
- SEL1L3 (SEL1L family member 3)
- SLC75A1 (solute carrier family 75 member 1)
- PPP1R16B (protein phosphatase 1 regulatory subunit 16B)
- HIF1A (hypoxia inducible factor 1 subunit alpha)
- CRIP1 (cysteine rich protein 1)
- SPRED2 (sprouty related EVH1 domain containing 2)
- AKR1C1 (aldo-keto reductase family 1 member C1)
- RGS5 (regulator of G protein signaling 5)
- CFB (complement factor B)
- FBXL12 (F-box and leucine rich repeat protein 12)
